Organism: Homo sapiens
Source: Harmonizome dataset Tahoe Therapeutics Tahoe 100M Perturbation Atlas
Set type: drug perturbation
Association: gene-drug perturbation associations by differential expression of gene following drug perturbation
Measurement: gene expression by RNA-seq

Increased expression (100):
- MYH9 (myosin heavy chain 9)
- PALM2AKAP2 (PALM2 and AKAP2 fusion)
- NAV2 (neuron navigator 2)
- TIMP2 (TIMP metallopeptidase inhibitor 2)
- SPARC (secreted protein acidic and cysteine rich)
- RND3 (Rho family GTPase 3)
- LOC112694756 (uncharaterized LOC112694756)
- RHOBTB3 (Rho related BTB domain containing 3)
- AKAP12 (A-kinase anchoring protein 12)
- KCNMA1 (potassium calcium-activated channel subfamily M alpha 1)
- EEF2 (eukaryotic translation elongation factor 2)
- FTH1 (ferritin heavy chain 1)
- YWHAG (tyrosine 3-monooxygenase/tryptophan 5-monooxygenase activation protein gamma)
- P4HB (prolyl 4-hydroxylase subunit beta)
- ITPR3 (inositol 1,4,5-trisphosphate receptor type 3)
- HSP90B1 (heat shock protein 90 beta family member 1)
- C1D (C1D nuclear receptor corepressor)
- MYADM (myeloid associated differentiation marker)
- PLEC (plectin)
- BNIP3L (BCL2 interacting protein 3 like)
- MDM2 (MDM2 proto-oncogene)
- ABCA1 (ATP binding cassette subfamily A member 1)
- IGFN1 (immunoglobulin like and fibronectin type III domain containing 1)
- NFE2L1 (NFE2 like bZIP transcription factor 1)
- APP (amyloid beta precursor protein)
- ATP13A3 (ATPase 13A3)
- HSP90AB1 (heat shock protein 90 alpha family class B member 1)
- BCL2L1 (BCL2 like 1)
- NOTCH2 (notch receptor 2)
- SPTBN1 (spectrin beta, non-erythrocytic 1)
- RPL3 (ribosomal protein L3)
- MSN (moesin)
- HIVEP2 (HIVEP zinc finger 2)
- WDFY1 (WD repeat and FYVE domain containing 1)
- PFKFB3 (6-phosphofructo-2-kinase/fructose-2,6-biphosphatase 3)
- MMAB (metabolism of cobalamin associated B)
- OPTN (optineurin)
- EPAS1 (endothelial PAS domain protein 1)
- GOLGA4 (golgin A4)
- NCOR2 (nuclear receptor corepressor 2)
- PPP1R15A (protein phosphatase 1 regulatory subunit 15A)
- HNRNPA1 (heterogeneous nuclear ribonucleoprotein A1)
- ADAM17 (ADAM metallopeptidase domain 17)
- DAB2 (DAB adaptor protein 2)
- MMP12 (matrix metallopeptidase 12)
- DOT1L (DOT1 like histone lysine methyltransferase)
- TNIP1 (TNFAIP3 interacting protein 1)
- SERPINE1 (serpin family E member 1)
- E2F7 (E2F transcription factor 7)
- CYLD (CYLD lysine 63 deubiquitinase)
- SRRM2 (serine/arginine repetitive matrix 2)
- ZEB1 (zinc finger E-box binding homeobox 1)
- SLC2A3 (solute carrier family 2 member 3)
- SLC2A1 (solute carrier family 2 member 1)
- KIF3C (kinesin family member 3C)
- RPL4 (ribosomal protein L4)
- SMG1 (SMG1 nonsense mediated mRNA decay associated PI3K related kinase)
- RNF145 (ring finger protein 145)
- FOSL1 (FOS like 1, AP-1 transcription factor subunit)
- GPRC5A (G protein-coupled receptor class C group 5 member A)
- VPS13C (vacuolar protein sorting 13 homolog C)
- APBB2 (amyloid beta precursor protein binding family B member 2)
- PPARD (peroxisome proliferator activated receptor delta)
- PBX3 (PBX homeobox 3)
- PRKAG2 (protein kinase AMP-activated non-catalytic subunit gamma 2)
- ANO6 (anoctamin 6)
- HNRNPDL (heterogeneous nuclear ribonucleoprotein D like)
- AVL9 (AVL9 cell migration associated)
- WBP2 (WW domain binding protein 2)
- FLNA (filamin A)
- PEA15 (proliferation and apoptosis adaptor protein 15)
- SH3GL1 (SH3 domain containing GRB2 like 1, endophilin A2)
- PTMS (parathymosin)
- TPM3 (tropomyosin 3)
- DPYSL2 (dihydropyrimidinase like 2)
- ETS1 (ETS proto-oncogene 1, transcription factor)
- VAT1 (vesicle amine transport 1)
- EEF1G (eukaryotic translation elongation factor 1 gamma)
- MINK1 (misshapen like kinase 1)
- ATL3 (atlastin GTPase 3)
- SUPT5H (SPT5 homolog, DSIF elongation factor subunit)
- ZBTB43 (zinc finger and BTB domain containing 43)
- RNMT (RNA guanine-7 methyltransferase)
- TM4SF19 (transmembrane 4 L six family member 19)
- SLC35F5 (solute carrier family 35 member F5)
- SLC6A6 (solute carrier family 6 member 6)
- ZBTB7C (zinc finger and BTB domain containing 7C)
- MEF2D (myocyte enhancer factor 2D)
- LYST (lysosomal trafficking regulator)
- SUCO (SUN domain containing ossification factor)
- TAC4 (tachykinin precursor 4)
- SPIRE1 (spire type actin nucleation factor 1)
- PLEKHB2 (pleckstrin homology domain containing B2)
- CALR (calreticulin)
- HPS3 (HPS3 biogenesis of lysosomal organelles complex 2 subunit 1)
- CLIP2 (CAP-Gly domain containing linker protein 2)
- NGLY1 (N-glycanase 1)
- GPC5 (glypican 5)
- TGFBR1 (transforming growth factor beta receptor 1)
- KLHL24 (kelch like family member 24)

Decreased expression (100):
ADAMTS6, IGFBP3, FN1, ZC3HAV1, KCNQ5, COL5A1, VIM, CACNA2D3, ABI3BP, RIGI, SAMD9, COL8A1, IFIT2, CDH13, GAPDH, IFIT3, LOX, AHNAK, NAV1, MAP1B, TRIO, PRSS23, MX2, HSPA5, MAP4K4,
S100A10, RSAD2, ANXA2, SP100, PLOD2, THBS2, SEMA5A, ZBTB20, PDE4D, DCBLD2, TMSB10, MARCKS, LDHA, TEAD1, MYOF, SUCNR1, PRELID2, RBMS3, TENM3, SLC8A1, FNDC3A, STAT1, EXT1, PARP14, B2M,
VCL, LRRC17, RUNX1, RPS6KC1, NUCKS1, DCLK2, SLC38A1, LMNA, HLA-B, OASL, COL5A2, TAGLN2, MT2A, DIRAS3, SORBS2, HNRNPA2B1, TFPI, IL7R, ASPH, CUX1, HIVEP3, SH3KBP1, CRIM1, DST, IFI16,
HLA-C, PCDH7, HSP90AA1, IFIH1, CDC42EP3, LRRFIP1, CDK6, IFIT1, DLG1, EFNA5, MED13L, MBNL1, AGAP1, ADARB1, JAZF1, CAVIN1, DDX60, ALCAM, GBE1, RNF213, FLT1, BRIP1, WARS1, TAX1BP1, FSTL1

Set: Temsirolimus_A-172
Temsirolimus perturbation in A-172 cell line (Tahoe Therapeutics)
